# Ec109 Lncrpl34-As1 Plasmid Pcdna GSE154450 1

Organism: Homo sapiens
Source: Enrichr library RNAseq Automatic GEO Signatures Human
Set type: genes differentially expressed between conditions of a GEO RNA-seq study

Up-regulated or higher (250):
FBXO27, HSPE1-MOB4, KANK3, PRSS22, LRRC74BNL, MSANTD1, SCX, AC112497.1, SLC22A11, SLC11A1, CT47A11, CACNA2D2, TYRO3P, RP11-20I20.1, TEX19, VWA1, NOS1, RPS7P1, TXNDC16, LOC102724594, AC090498.1, CLUL1, ABO, CHRD, RP11-426L16.10,
AP003068.18, NSFP1, CDH16, IFI44L, FGF22, MAGEA2, SH2D3C, SYT16, ATP8A1, ZNG1F, CD160, RP11-490G8.1, GFAP, ZSCAN12P1, CCDC13, SEC14L5, PLA2G4D, PITX2, ITGB1BP2, TIGD7, FILIP1, PECAM1, ECEL1, GDPD1, LRRN4CL,
AZIN2, IL17REL, ATOH7, EEF1A1P5, FCRL1, CAND2, SAXO2, MMP14, OCA2, CLEC2B, HOXC12, MAP7D2, RIMS2, IGFBP2, MTMR7, CCDC162P, RP11-166B2.1, EEF1A1P6, MICAL2, RP11-512F24.1, CALML4, QRFP, SLC6A14, ABAT, PHF7,
DIPK1A, MYO1F, ZNF547, RP11-381E24.4, CTB-50E14.5, FOXP2, CACNA1I, ARL2-SNX15, PEX5L, SPECC1L-ADORA2A, PRKCG, SPINK4, SPATA1, KRT12, ZNF235, DHDH, ABC13-48559800H2.1, RPL41P2, LINC03124, S1PR3, ZNF17, ARHGAP8, SLX1A, ARHGAP20, SLC3A1,
NHLH1, ZFP69, PRELP, EIF4EBP3, HSPA6, SULT1C2, PACSIN1, MARCHF1, KCNG4, CTD-2311M21.2, SIGLEC15, ZNF667, FAAH, NCMAP, AANAT, CTD-2369P2.12, RASD1, SLC5A2, AL135745.1, TSPYL3, RP11-444E17.6, RAB4B-EGLN2, SPRY3, AC243687.1, GBP4,
ZNF285, SH2D6, SPINK7, REEP2, RP11-474G23.1, DNAJB1, DNAH10OS, CCDC148, NUTM2A, HSPH1, VIL1, CH17-264B6.4, SAMD5, LSM12P1, FPGT-TNNI3K, TSSK3, SYNPO2L, MASP1, DUSP5P1, KCNN2, DDX11L2, ASIC3, ALG1L6P, SOWAHD, TSACC,
B3GALT5, KIF26B, RPL4P4, SGK2, RMDN2, CPT1B, KRT8P36, ZNF559-ZNF177, RP11-641D5.1, RP11-483G21.3, IGFL4, IGFL2, RP11-425L10.1, ALX4, RPS2P7, CDNF, HEPHL1, CPN2, NPM1P24, PDLIM3, LRRC8C, CLEC2D, ASPA, HPCAL4, AC008810.1,
LINC00431, RNF103-CHMP3, RP11-592N21.1, ICAM4, PTPRC, SVBP, NOTCH4, HSP90AA1, AC012358.4, COMMD3-BMI1, OXCT2, TRIM22, DAND5, TTC9B, ACOXL, HNRNPA1P7, ROPN1L, PIH1D2, NPIPB6, RP11-47I22.4, RXFP4, FSIP1, CCER2, CFTR, ELL3,
ADAMTSL3, NME1-NME2, EEF1A1P19, RP11-64B16.2, TREH, HSPA1A, FAR2P1, CASP14, DEPDC4, SYT1, KCNIP4, ODAD2, SEMA6C, AC008522.1, NIM1K, RP11-140L24.4, GPR137B, NAT16, PREX2, TTLL1, RP11-244H3.4, GOLGA6L10, VWDE, CCDC62, SLC45A1,
SCG5, RPL7P9, SYNE4, TMEM74B, ASAH2, RP11-1415C14.3, MEIOB, FABP6, TLR6, CMTM1, CTD-2583A14.10, RP11-134F2.8, RP1-130H16.18, PEDS1-UBE2V1, GOLGA2P11, CTD-2349B8.1, RP11-977G19.10, CH17-296N19.1, PAOX, RASSF6, HERC3, RP11-949J7.8, ANKRD20A11P, NOSTRIN, IDO1

Down-regulated or lower (250):
NDP, ROCK1P1, TMC4, CTSH, C3orf70, IL6, SAA1, MATN1, AC007192.4, TREX2, ASB18, DBIL5P, ZNF497, PPIEL, AMZ2P1, NPIPB9, CD300E, POU2F2, AL513122.1, HLA-H, DLX2, TMPRSS2, VXN, FTCD, PPFIBP2,
CHMP1B2P, VAX2, LGALS2, AMIGO3, PCSK5, RPL13AP7, MARCHF10, TNFRSF14, RIMBP3B, RP11-153M3.1, TPI1P2, RP11-176H8.1, MKRN2OS, KLHL33, CTAGE8, RP11-548K23.11, CHAC1, HCN4, RSAD2, NHLRC4, H4C11, GBP5, COL6A3, NDUFC2-KCTD14, DND1P1,
GYPE, SLC6A3, CREB5, H2BC11, CKLF-CMTM1, RP11-561B11.2, PMFBP1, PSMD4P1, EIF4HP2, OXCT2P1, GALR2, AC008914.1, PHB1P9, CCT6B, CHRFAM7A, LRRC2, NICN1, SMG1P3, PFN4, RAD9B, KCNF1, RP5-1061H20.3, TFAP2E, FBP2, VANGL2,
IGLON5, CDSN, RP11-505K9.4, RPL23AP64, FAM110D, SIGLEC10, TSTD3P, AC009133.22, ERBB4, DPP10, FILIP1L, RTL9, H2AC14, LYPD1, ZNF620, CCDC183, KB-1027C11.4, SLC6A7, RP1-34B20.21, EIF3FP1, CCDC177, SLC6A20, CYP1A1, ZNF829, ATF3,
RP11-613M10.8, SMPDL3B, AC234582.2, ESRRG, ATP6V0D2, GCH1, RP11-545J16.1, IDO2, RP11-463D19.2, MAP4K1, KBTBD11-OT1, CHEK2P2, CTC-435M10.3, AJUBA, GALC, CCDC197, RP11-435I10.3, LBX2, RP11-96C23.11, RPL12P16, SMIM3, PPT2-EGFL8, PTPRZ1, RP5-1000K24.2, GTF2H2B,
RENBP, AC006486.9, GAL3ST2, AP003419.11, CTD-2192J16.22, RBM14-RBM4, RP11-435I10.4, RP11-62J1.3, EN2, RBBP8NL, EPPIN, RP5-994D16.12, HERC2P4, H4C14, SPATA31G1, RBAK-RBAKDN, TMOD2, ANKRD20A1, SPDYE10, ZBP1, CXCR5, H3C1, RP11-313J2.1, NCKAP1L, H2AC11,
TENM4, AC009950.1, TLCD4-RWDD3, TULP1, FICD, NUPR1, CHKB-CPT1B, RP11-849H4.2, ADM2, H2BC17, ZNF805, AOC2, DDIT3, NPHS1, MYSM1, PDE6G, TERT, RP11-242D8.2, SLC7A14, RGL1, SESN2, SLX1B, LAMP3, TTC21A, TRAF3IP3,
PRRT2, SENP3-EIF4A1, GPRASP1, TNNT2, SYT14, SLC60A1, FAM186B, THNSL2, LINC00674, TMEM198, CD74, CXCL3, MAG, ICA1L, ST3GAL6, H1-3, AC098614.2, HRK, DPF3, GTF2IP23, LRP2, SLC7A5P1, NEURL2, INPP5D, CLDN3,
AC007040.11, LILRB3, SCN2B, ZNF43, CTA-246H3.11, FAM124A, LAIR1, HKDC1, EPS15P1, SRRM5, KCNJ15, ZNF846, TCEAL3, CIDECP1, ZNF660, REP15, DZANK1, RP11-15G8.1, TTC36, CCNYL2, NRSN1, CTC-471F3.5, GPR75-ASB3, ZNF32, NEURL3,
ZNF850, BLTP3A, ZNF486, NPHP3-ACAD11, CD14, USP9YP4, MST1P2, RP11-44F14.1, POU3F3, DLL4, CNTNAP2, CPA2, MMP19, OAZ3, RP13-1032I1.10, NFKBIB, KRT8P47, CCDC144CP, AGAP7P, PMS2P5, KLHDC7B, DEFB1, NMNAT2, LY6D, NUPR2

Study: GSE154450
